DENND4C
Homo sapiens, CM4AI KOLF21J CRISPRi Gene Perturbation Atlas, Harmonizome

Up-regulated genes (297):
ABCG8, ABI3, ACP7, ACSM4, ADRB2, AGO1, AIM2, ALDH3B1, ALDH8A1, ANGPTL6, ANGPTL8, APBB1, APOF, AREG, ARSA, ASCL3, ASIC1, ASIC4, ATF2, ATG4A, AVP, B4GALNT1, BMP1, BMX, BTNL8,
C10orf53, C17orf114, C19orf25, C1orf146, C6orf58, C8orf74, CA1, CABCOCO1, CACNA1I, CAGE1, CAMK2A, CCNG2, CCR9, CCT7, CD52, CD69, CDCP2, CDH17, CDH23, CDHR5, CDKN2A, CDRT4, CENPE, CFAP206, CFB,
CIMIP5, CKMT1B, CLASP1, CLCF1, CLDN18, CLDN2, CLEC1A, CNR1, CNTN4, COL15A1, CYP2C19, CYP2E1, DENND11, DLL4, DLX2, DMRT1, DNAAF8, DORIP1, DPF2, DRAM1, DRC1, DRC11L, DTX3, EDAR, EFCAB3,
EHBP1L1, EIF3F, ENPP3, ENTPD2, EOMES, EPHA5, EPHB3, EPN1, EPPIN, EQTN, EXOC1L, EXOC3L1, EXOSC3, EXTL1, FADD, FAM9C, FCER1G, FSCN3, GABRD, GALNT15, GBP6, GBX1, GCM1, GDF6, GJA3,
GMFG, GNRH1, GOLGA6B, GOLGA6L4, GOLGA8H, GPR12, GPR157, GPR17, GPR34, GPRC5B, GRHL3, GSC2, H2AC4, H2BW1, HCRTR1, HMX3, HP, HSD17B13, HSPA1L, HTR1B, HTRA4, IFNK, IGF1, IL1R2, IL4I1,
IMPG1, IMPG2, INAVA, INIP, INPP1, JAK2, JAKMIP1, JAML, KCNK7, KCNMB1, KCNMB4, KCNQ5, KRTAP4-1, KY, LGALS3BP, LIMK1, LOC107986768, LOC107986837, LOXL4, LTB, MS4A15, MS4A5, MUC16, MUC19, MXRA5,
MYF6, MYH15, NAT9, NFATC1, NOD2, NOMO3, NOTCH2NLR, NOTCH4, NPR3, NR3C1, OAZ3, OLFM4, OOSP3, OPN4, OR10AG1, OR1F1, OR2A5, OR2AT4, OR6A2, ORM2, OTOF, OTOP1, P2RY13, PALMD, PCDH17,
PCDHB6, PCDHGA5, PCNA, PCSK5, PDC, PDCD1LG2, PDYN, PDZD11, PIGR, PKHD1L1, PLA2G5, PLB1, PLCL1, PLD3, PLGLB1, PMP2, PNLDC1, PNLIPRP2, POLR3H, PPP1R3G, PPP1R9B, PRDM6, PRKRA, PRM1, PRRG3,
PRSS27, PRSS55, PSD2, PTGDR, PTGER1, PTPRK, PTPRQ, PYGM, RASA4B, RASD1, RASSF6, RBM46, RECQL, RFX5, RGS4, RHCE, RHOJ, ROM1, RP1, RPE65, RTL5, SAMD15, SCIN, SCMH1, SERPINA10,
SFSWAP, SH2D6, SHD, SHOX, SIX3, SLC22A16, SLC25A28, SLC25A41, SLC27A6, SLC37A2, SLC9A2, SLX1A, SMIM36, SMIM38, SOX30, SPAG11A, SPAG8, SPATA31H1, SPATC1, SPDYE2B, SPRR1B, SRGAP3, SSTR5, SULT6B1, SUMO4,
TAF7, TAS2R3, TAT, TBC1D3B, TBL1XR1, TDRD1, TERF2IP, TFEC, TH, THPO, TLDC2, TM4SF20, TMEM132E, TMEM190, TMEM217, TMEM31, TMPRSS11D, TMPRSS15, TNC, TPPP3, TRIM74, TRMU, TRPM5, TRPV3, TSPAN19,
TTLL9, UCN, UNC93A, VCAM1, VCX3B, VSX1, VWF, WDR4, WDR5B, WDR81, WDSUB1, WFDC1, WFDC8, XAGE3, YJEFN3, ZBTB12, ZFP57, ZNF107, ZNF426, ZNF492, ZNF773, ZNF843
